Organism: Homo sapiens
Source: Harmonizome dataset Carcinogenome Chemical Perturbation Carcinogenicity Signatures
Set type: small molecule perturbation
Association: gene-small molecule perturbation associations by differential expression of gene following small molecule perturbation
Measurement: gene expression by L1000 assay

Increased expression (17):
- NUCB2 (nucleobindin 2)
- GET1 (guided entry of tail-anchored proteins factor 1)
- S100A4 (S100 calcium binding protein A4)
- TIMM17B (translocase of inner mitochondrial membrane 17B)
- ELAC2 (elaC ribonuclease Z 2)
- PYCR1 (pyrroline-5-carboxylate reductase 1)
- RUVBL2 (RuvB like AAA ATPase 2)
- HBA1 (hemoglobin subunit alpha 1)
- RLIG1 (RNA 5'-phosphate and 3'-OH ligase 1)
- MRPS22 (mitochondrial ribosomal protein S22)
- P4HTM (prolyl 4-hydroxylase, transmembrane)
- USP6NL (USP6 N-terminal like)
- MYOD1 (myogenic differentiation 1)
- PSME1 (proteasome activator subunit 1)
- MYC (MYC proto-oncogene, bHLH transcription factor)
- TMCO1 (transmembrane and coiled-coil domains 1)
- GYG1 (glycogenin 1)

Decreased expression (24):
PSMD10, CIAPIN1, FOXJ3, XPNPEP1, OAT, CRKL, NLRP2, LDHB, COL13A1, TRIM49D2, LRRC19, MKNK1, PRAME, HAAO, ZKSCAN8, CHAMP1, STARD3, H2AB2, HMG20B, LGSN, CHIT1, LAMP3, PRDM13, SMG9

Gene list: CRCGN015_MCF10A_48H:O01
UnTrt perturbation at 48 h in MCF10A (Carcinogenome)
